Organism: Homo sapiens
Source: Enrichr library L1000 Kinase and GPCR Perturbations
Set type: genes differentially expressed after knockdown, knockout, mutation or overexpression of the named gene
Resource: https://clue.io/

Up-regulated or higher (300):
METAP2, ZNF506, UNC119, CTC1, ARNT, EVC, PCNX4, CIRSR, AFF3, PHF8, DSCR4, SCARB2, EIF5B, ATP8B2, SETDB1, WDR5B, ZKSCAN5, GRK4, ZNF613, TTC33, PARP3, BIRC3, CA5B, CCHCR1, MARCHF8,
KRT38, ABCB9, SPATA6, PASK, PYCR3, PNPLA2, DHRS12, ZNHIT2, ASXL1, THAP7, HIP1R, PUS3, SMPDL3B, SMARCD2, NNT, CCDC15, TNFRSF14, TEX13A, AKAP17A, CMAHP, ZNF507, SOCS3, TJP3, RC3H2, TCFL5,
KCNE2, REG1CP, ZFP64, ABCB11, LOC100506571, MECOM, IP6K1, TNRC6B, RPL37, TAP2, THPO, RBM22, ABCA7, RIF1, CRHR1, PYCR1, USP19, CNTLN, AMHR2, MYL7, TMEM186, PDIA2, CAPN1, PCTP, TCF20,
RARB, RNF216, SEZ6L, SPRR2B, ANO3, RPA1, RRAS2, NAT1, MVD, IFT25, CASP2, NXPE3, SSBP2, PQBP1, LSG1, NALF2, TMEM267, RGS14, MMP3, MRGBP, DUSP10, MSL3, C3orf18, TEAD3, MICB,
COPS7A, PTK6, TRIM17, FANCA, ZNF516, ASCL3, PHF20, CLSTN3, DNAH7, PAK6, TRPC4AP, BDKRB2, SAT1, UBB, TBL3, FKSG49, LAIR1, IFT122, BLVRA, MED15, OR2B6, ERCC4, FDPS, OSM, STMN3,
MED16, EXTL1, STIL, ZIC4, RGS9, AHCTF1, KIR2DL2, CDCA4, DOK1, CHRNA2, IL10, AP2B1, TRAF2, BMP10, PEX3, TBCC, HECTD4, IRF2, STXBP1, PNLIPRP1, KATNIP, CNPY4, TSPAN12, PRUNE1, SCYL3,
DNAI4, CENPI, B3GALT4, EPB41L5, C14ORF56, MED25, SKP2, SLC44A4, LYPLA2, SH2D3C, ACTB, RAB11FIP1, IQCK, RNF123, SPATA2, MZT2A, LSR, KTN1, SFI1, RIT1, GPR88, FBXW10B, RAD9A, DPY19L4, BMP3,
GNB5, ACTL7B, MAP3K13, MTERF1, NEK11, TOPORS, SUGP1, NFKB2, RARA, CCNF, POLR2A, ZBTB48, PAX4, GGA3, CAMKK2, GRK1, LOC729164, CTNS, H3C6, STAM2, SAA3P, TRMT9B, IGHA1, XPA, KAT5,
POLM, HS3ST1, RIC8B, RAB3D, POLG, CLCN5, CEP72, BBS1, TUBGCP2, FLT3LG, TAB1, KCND2, RIOK2, CCDC9, ACIN1, BTN3A2, SNX15, ZSCAN16, NOP2, OR3A2, HUWE1, AAK1, NME5, VCX2, PSPC1,
UNC5C, BAK1, CASC3, DIDO1, RPL10L, MIA, TBX21, SUPT6H, PAK4, ANKMY1, ACTR8, PAOX, BTN3A1, NPY6RP, DLEU2, ZNRF4, DNAAF8, SLC49A3, GDF9, GADD45G, PHACTR4, POU2F2, RNPEPL1, AMBRA1, DNAI7,
PHF1, RWDD2A, FGF21, SLC16A7, PAIP1, B9D1, DDX60, CTDNEP1, DKKL1, GRIA2, HBS1L, TBC1D30, YWHAB, NAA10, NELFCD, MKRN2, MCRS1, SLC12A7, LOC339290, CSTA, FAM114A2, PABPC1, REST, ZNF688, E2F2,
MAP7D3, ACRV1, SBNO1, TBX4, SLC25A17, WHR1, CCIN, CIITA, RIN1, ARHGEF17, CD8B, DYNC2LI1, PRF1, MAGEA10, CDK5RAP1, ZNF778, RCC1L, RAB27A, SLC17A7, MSRA, CHRM3, SEMA4A, CALM2, TAF6, DNM1

Down-regulated or lower (300):
AAMP ABCA11P ABCD4 ADAM20 ADCY1 ADCY8 ADI1 ADRA1D ADRB3 AKR7A3 ALDH5A1 AMPD1 ARFIP1 ARFRP1 ARL4C ART1 ASCL2 ASIP ATP6V1H ATPAF2 AZGP1P1 BCL2L11 BEAN1 BFSP1 BLCAP
BMP8A BTC C3orf36 CACFD1 CACNA1B CCDC82 CCR4 CCT5 CDH20 CDH3 CDX2 CEACAM21 CEP57 CEP85 CHCHD3 CHML CHRNA9 CLTCL1 CMKLR2 CNGA1 COX6C CRHR2 CYLC1 CYP19A1 CYP2A7P1
DDX31 DENND2A DGKE DHX34 DUSP13B EAF2 EDA2R EEF1A2 EEF2 EI24 EIF2D ENTR1 ERC2-IT1 ERCC6L FBXW2 FLJ21369 FOXD3 FOXE3 FOXL1 FUT3 FUT5 GAD2 GDF15 GEMIN2 GFRA2
GIP GJA5 GJB3 GJB4 GK2 GLG1 GLMN GLP2R GLRA2 GML GNAI3 GNAT1 GOLT1B GP6 GPR3 GRAMD2B GRM3 GYPE HAO2 HBEGF HDAC11 HGF HIF1AN HLA-DRB4 HOXB8
HOXD12 HTR2A HTRA2 HUS1 IDH1 IFNA21 IGHG1 IGKV1D-8 IL37 IMPG2 INSIG2 INSR IRGC ITGB4 ITSN2 KCNJ9 KCNQ1DN KHDRBS2 KIAA0408 KIFAP3 KLK15 KRT23 KRT35 KRT81 LARP7
LBX1 LDB3 LDHAL6B LGALS13 LHX2 LILRA4 LILRA5 LILRP2 LINC00474 LINC01565 LLPH LMNB2 LMX1B LOC100130741 LOC100131298 LOC145678 LOC157562 LOC441601 LONRF3 LRRC41 LTC4S LYPLA2P1 MAP3K5 MAPT MARK3
MAS1 MAST1 MECR MICAL2 MT4 MTMR8 MTRF1L MTUS2 MYCNOS MYH13 MYL5 MYOZ3 NDOR1 NDUFA8 NECTIN3 NEU2 NKG7 NOP16 NPDC1 NPY2R NT5E NUP37 NYX OLFML2B OR10C1
OR7E24 ORC3 OSBPL7 OTOF OTUD7B P3H2 PCDH8 PCDHA5 PCDHB11 PCDHB6 PFKFB2 PGK1 PHACTR2 PHF24 PHKG1 PHLDA2 PIGN PLAC1 PLCG1 PLEKHM1 POFUT2 POLR3G PPP1R37 PPP3R1 PPP4R2
PRDM13 PRMT2 PRMT3 PSG1 PSG4 PSG6 PSMC1 PSMC5 PSMD2 PTPN12 PTPN22 PURA QKI RAB3GAP2 RAD21 RASGRF1 RASSF8 RBM5 RBMS1 RGS6 RIPOR1 RNASE3 RNASEH2A RNF186 RPL3L
RPS3A RPS6 RRP12 RUNX1 SAMD4B SCAND2P SCN4A SEMA4F SEMA4G SEMA7A SEPTIN2 SEPTIN4 SFXN3 SH3TC2 SHANK1 SHC3 SHCBP1L SLC12A3 SLC17A5 SLC25A42 SLC26A1 SLC28A2 SLC2A1 SLC38A1 SLC5A4
SLC5A7 SNAI2 SNAPC2 SNRNP200 SNRPA SNX13 SNX5 SOAT2 SPAM1 SPHK1 SPMAP2 ST14 STN1 STUB1 SWAP70 TADA3 TAS2R8 TBC1D22B TBC1D29P TBKBP1 TCP10L3 TENT4A TGFA THOC7 TM4SF5
TMEM151B TOPBP1 TOR1B TPR TPSD1 TRIM10 TRMT1 TSSK2 TTLL5 UBE2J1 UBQLN3 ULBP1 UROD VPS41 WDHD1 WDR77 WNT8B XDH ZBTB7B ZMYM6 ZNF335 ZNF343 ZNF440 ZNF593 ZPR1P1

Set: PRKCQ knockdown 96h HCC515
